ZCCHC12
Homo sapiens, CM4AI KOLF21J CRISPRi Gene Perturbation Atlas, Harmonizome

Up-regulated genes (249):
ABCA8, ABCB11, ABCG8, ABHD17C, ACVR1C, ADAMTSL5, ADORA1, ADRB1, ADTRP, AGT, AIM2, AK2, AMER2, ANGPTL8, ANKRD33, ANKRD33B, APOA1, ARHGAP18, ARHGEF15, ARID2, ARMH3, ARMS2, ATP13A5, ATP1A4, AVP,
B3GNT8, BIRC3, BRINP3, BTG4, BTN3A1, C15orf62, C1orf232, C2orf78, C7orf33, CARD18, CARD6, CASP4, CASS4, CCDC152, CCDC71, CCL15, CD164L2, CD300LF, CES4A, CHIT1, CIDEA, CISH, CLCNKB, CLEC19A, CLEC4E,
CLK3, CLRN1, COPZ1, CPLX4, CRTC3, CSNK2A3, CXXC1, CYP3A43, CYP4A11, DCAF10, DCST1, DDI1, DGCR6, DLK1, DMTN, DNAJC17, DUSP29, DYNAP, EEF1AKMT1, EIF4E1B, ESPNL, F5, FAM209B, FGFBP2, FKBP10,
FMO2, FMR1NB, FOLR1, FZD8, GABRA4, GAL3ST2, GANAB, GBP4, GPR52, GPR61, GPRC6A, GREP1, GSC2, GUCY2F, HDC, HIF3A, HIGD2A, HIGD2B, HJV, HRH2, HRNR, IL18R1, IL36R, IMPACT, ITGB7,
KCNA7, KCNK4, KIF2B, KIF4B, KL, KLF2, LAMP5, LCN1, LCN10, LCN12, LHX2, LIAS, LITAFD, LMX1A, LOC102724877, LOC107986837, LPAR5, LRRD1, LRRN4CL, LTB, LTV1, MAP4K1, MBOAT4, MED21, MEIKIN,
MEPE, MESP1, MOS, MTFP1, MYF6, MYL10, MYO1G, NCBP2L, NCR3, NFE2, NKAPD1, NLRP12, NOTCH2NLB, NOX1, NUTM2A, OR52N5, OVCH2, PAX7, PCDHA2, PCDHB16, PCDHGB2, PDCD1LG2, PDE4C, PITPNM3, PIWIL3,
PKD1L1, PLA2G12B, PLEKHH3, PLGLB1, PLXNA4, POPDC2, PPP1R27, PRPF8, PRPH, PRTN3, PTPN7, RAB29, RAD21L1, RASGRF1, RBBP8NL, RCHY1, RHCG, RHOXF2B, RIN1, RNASE9, RND2, RNF17, RPGR, RPL12, RRBP1,
RTBDN, RXRA, SAA4, SAP25, SCARF2, SEC14L3, SELENOP, SERPINB3, SHOX2, SLC11A1, SLC17A3, SLC25A34, SLC28A2, SLC2A2, SLC38A6, SLC38A8, SLC45A2, SLC6A1, SLC6A16, SLC6A18, SLITRK6, SMIM22, SMIM31, SMO, SNTN,
SNX14, SPACA3, SPACA5, SPATA31A6, SPECC1, SPEF1, SPEF2, SPEM1, SPMIP1, SPMIP10, SSTR2, ST6GALNAC3, STRIT1, SYCE3, TAS1R1, TAS2R13, TAS2R41, TAS2R43, TAS2R5, TATDN3, TBX1, TBX10, TEKT2, TF, TKFC,
TLK2, TLR10, TLX2, TMEM121B, TMEM132C, TMEM176B, TMEM236, TMEM270, TNIP1, TOMM20L, TOPAZ1, TPGS1, TRPM1, TSPAN32, UCN2, UCP1, UPK3B, VAPA, VAPB, VXN, ZNF525, ZNF534, ZNF595, ZPBP
